Organism: Homo sapiens
Source: Harmonizome dataset Tahoe Therapeutics Tahoe 100M Perturbation Atlas
Set type: drug perturbation
Association: gene-drug perturbation associations by differential expression of gene following drug perturbation
Measurement: gene expression by RNA-seq

Increased expression (100):
CXCL8, HSP90B1, AKAP12, GOLGA4, UBR5, LOX, KMT2C, ATP13A3, PSD3, HSPA5, LMAN1, GPRC5A, KDM3A, PJA2, FAM20C, DSCAM, SRP54, HERC4, HSP90AB1, FAM13A, BZW1, PDGFA, CNOT2, ARHGAP5, ZFC3H1,
DLG1, ITCH, SPAG9, NGLY1, CD109, YME1L1, STRN3, MON2, SEC31A, OGA, PPFIBP1, RICTOR, KPNB1, PABPC1, RIOK3, AKAP9, ENO1, UBA6, SBF2, PIK3C2A, RAB8B, NF1, CANX, OS9, ZCCHC7,
RBM39, MARCHF6, KLF7, ESYT2, MORF4L2, TTC3, ZEB2, RAB1A, MRPS6, TM9SF3, COG5, EIF1, KANSL1, PRELID2, SEPTIN2, PTTG1IP, ARFGEF2, LIMCH1, CERT1, COPA, CEP350, NBAS, HNRNPU, ELP2, THOC2,
CSNK1A1, CYP1B1, FOXO3, FNDC3B, TNKS, IBTK, TOP2A, BIRC6, SLC25A36, NPC1, SUCO, INSIG2, ADAMTS16, ABI1, SERINC1, ANKRD17, PDLIM5, RAI1, PLIN2, YTHDC1, GNAI3, MMAB, SLC5A3, TMTC2, WIPF2

Decreased expression (100):
- PDE4D (phosphodiesterase 4D)
- NRG1 (neuregulin 1)
- CAMK1D (calcium/calmodulin dependent protein kinase ID)
- GAPDH (glyceraldehyde-3-phosphate dehydrogenase)
- DPYD (dihydropyrimidine dehydrogenase)
- PITPNC1 (phosphatidylinositol transfer protein cytoplasmic 1)
- ANTXR2 (ANTXR cell adhesion molecule 2)
- IMMP2L (inner mitochondrial membrane peptidase subunit 2)
- NHS (NHS actin remodeling regulator)
- SIPA1L1 (signal induced proliferation associated 1 like 1)
- EFNA5 (ephrin A5)
- MTSS1 (MTSS I-BAR domain containing 1)
- VIM (vimentin)
- ECE1 (endothelin converting enzyme 1)
- GLCCI1 (glucocorticoid induced 1)
- TMSB10 (thymosin beta 10)
- MT2A (metallothionein 2A)
- RPL36 (ribosomal protein L36)
- RPLP1 (ribosomal protein lateral stalk subunit P1)
- NRP1 (neuropilin 1)
- SMAD3 (SMAD family member 3)
- RPS6 (ribosomal protein S6)
- PHLDA1 (pleckstrin homology like domain family A member 1)
- ETV6 (ETS variant transcription factor 6)
- SEPTIN9 (septin 9)
- CD44 (CD44 molecule (IN blood group))
- CDH13 (cadherin 13)
- FTL (ferritin light chain)
- BCAS3 (BCAS3 microtubule associated cell migration factor)
- RPS21 (ribosomal protein S21)
- FTH1 (ferritin heavy chain 1)
- SERPINE2 (serpin family E member 2)
- TIMP1 (TIMP metallopeptidase inhibitor 1)
- LRMDA (leucine rich melanocyte differentiation associated)
- FRMD4A (FERM domain containing 4A)
- IFI44L (interferon induced protein 44 like)
- RPS19 (ribosomal protein S19)
- GPC6 (glypican 6)
- DST (dystonin)
- ANKRD28 (ankyrin repeat domain 28)
- RPS12 (ribosomal protein S12)
- RPL28 (ribosomal protein L28)
- NDRG1 (N-myc downstream regulated 1)
- CLMP (CXADR like cell adhesion molecule)
- TFPI2 (tissue factor pathway inhibitor 2)
- BMPR2 (bone morphogenetic protein receptor type 2)
- ELL2 (elongation factor for RNA polymerase II 2)
- TBL1X (transducin beta like 1 X-linked)
- KYNU (kynureninase)
- RPL37A (ribosomal protein L37a)
- EDIL3 (EGF like and discoidin domains 3)
- PTPN12 (protein tyrosine phosphatase non-receptor type 12)
- KTN1 (kinectin 1)
- RPS2 (ribosomal protein S2)
- RPL17-C18orf32 (RPL17-C18orf32 readthrough)
- PTK2 (protein tyrosine kinase 2)
- TRPS1 (transcriptional repressor GATA binding 1)
- VEGFA (vascular endothelial growth factor A)
- MAML3 (mastermind like transcriptional coactivator 3)
- TGM2 (transglutaminase 2)
- MCL1 (MCL1 apoptosis regulator, BCL2 family member)
- ATG7 (autophagy related 7)
- RNF213 (ring finger protein 213)
- MAGI2 (membrane associated guanylate kinase, WW and PDZ domain containing 2)
- APBB2 (amyloid beta precursor protein binding family B member 2)
- PRRX1 (paired related homeobox 1)
- MECOM (MDS1 and EVI1 complex locus)
- COL7A1 (collagen type VII alpha 1 chain)
- BMERB1 (bMERB domain containing 1)
- RPS8 (ribosomal protein S8)
- VRK2 (VRK serine/threonine kinase 2)
- ATP2B4 (ATPase plasma membrane Ca2+ transporting 4)
- SKIL (SKI like proto-oncogene)
- AKAP13 (A-kinase anchoring protein 13)
- STXBP5 (syntaxin binding protein 5)
- HMGA1 (high mobility group AT-hook 1)
- DHRS3 (dehydrogenase/reductase 3)
- RPS13 (ribosomal protein S13)
- LRRC8C (leucine rich repeat containing 8 VRAC subunit C)
- ANTXR1 (ANTXR cell adhesion molecule 1)
- SGIP1 (SH3GL interacting endocytic adaptor 1)
- HIVEP2 (HIVEP zinc finger 2)
- RPS16 (ribosomal protein S16)
- KIAA1217 (KIAA1217)
- DIAPH2 (diaphanous related formin 2)
- PKM (pyruvate kinase M1/2)
- ALCAM (activated leukocyte cell adhesion molecule)
- RPLP2 (ribosomal protein lateral stalk subunit P2)
- RPL35A (ribosomal protein L35a)
- RPL5 (ribosomal protein L5)
- WWC2 (WW and C2 domain containing 2)
- RPL23 (ribosomal protein L23)
- RPL38 (ribosomal protein L38)
- TPT1 (tumor protein, translationally-controlled 1)
- TMEM165 (transmembrane protein 165)
- MYO10 (myosin X)
- PRR16 (proline rich 16)
- SDK1 (sidekick cell adhesion molecule 1)
- CUX1 (cut like homeobox 1)
- ATF7 (activating transcription factor 7)

Gene list: Valdecoxib_NCI-H1792
Valdecoxib perturbation in NCI-H1792 cell line (Tahoe Therapeutics)
